Gene set: DUSP9
Species: Homo sapiens
Database: Harmonizome dataset CM4AI KOLF21J CRISPRi Gene Perturbation Atlas
Description: dual specificity phosphatase 9. The protein encoded by this gene is a member of the dual specificity protein phosphatase subfamily. These phosphatases inactivate their target kinases by dephosphorylating both the phosphoserine/threonine and phosphotyrosine residues. They negatively regulate members of the mitogen-activated protein (MAP) kinase superfamily (MAPK/ERK, SAPK/JNK, p38), which is associated with cellular proliferation and differentiation. Different members of the family of dual specificity phosphatases show distinct substrate specificities for various MAP kinases, different tissue distribution and subcellular localization, and different modes of inducibility of their expression by extracellular stimuli. This gene product shows selectivity for members of the ERK family of MAP kinases, is expressed only in placenta, kidney, and fetal liver, and is localized to the cytoplasm and nucleus. [provided by RefSeq, Jul 2008] (NCBI Entrez Gene Database, 1852)
Set type: gene perturbation
Association: gene-gene perturbation associations by differential expression of gene A following perturbation of gene B
Measurement: gene expression by RNA-seq

Increased expression (211):
PRB1, UCN, BNIP3, PAICS, BSND, SEZ6, CRB1, ZDHHC5, HORMAD2, DDN, SLC6A3, LRRD1, SLC22A16, MEP1B, SRL, GPR75, CD6, AGTR1, LURAP1L, ATP6V1F, NAPSA, DRICH1, LRRC14B, PDZD9, SFTPB,
TMEM217, SLC28A3, RLN1, NOA1, OC90, STX6, NUDT18, COL15A1, TRPV6, SUSD2, SLC25A41, OR2AG1, SLC15A5, OLIG1, RSPO3, ADH1A, C1GALT1C1, NUGGC, GPR26, TREML2, CIRSR, PKD2L1, TAF9B, WDR64, GPR37L1,
ZNF705A, FAM228A, C15orf62, KL, MLANA, PNLIPRP2, SOHLH1, SAXO4, SPAAR, C20orf204, CIBAR2, MARCHF10, CCN6, CCDC9B, GBP3, LINGO4, CCDC43, TINAG, LTB, CXCL14, TEX101, LGALS7B, CCDC13, SLC25A14, CIROZ,
DTHD1, OR2A5, HHEX, SH3TC1, C6orf118, ASIC3, ASIC4, WNT9B, GPR85, PABPC1L2A, FGFBP1, ZYX, PIWIL1, RNF24, BCAP29, BNIP3L, CHRFAM7A, IL1A, GABRE, TAT, APOH, TMEM132E, GAGE10, GABRB1, CIDEA,
IL12A, SMIM17, CHRNA6, USP31, ADIRF, SCNN1D, PRR15L, TBC1D28, TBC1D26, KANK4, LCNL1, CEBPE, ADAM7, PKDREJ, COX19, PAGE4, APOC4, IL36R, ENTPD3, CYS1, GOLGA6C, WDR48, TTC9B, POF1B, C2orf15,
THTPA, CLRN2, KIF7, NOX1, CDHR5, IFNL4, GABRR1, BHMT2, SMCO2, HRG, SPDEF, GRM6, ZNF835, LGALS4, FXYD4, SYT5, IL23R, PCDHGA11, ATOH8, BCL2A1, ATOH1, KLLN, PDK1, CSNK2A3, MAS1,
HIC1, WFDC13, NPY2R, PIK3R6, TICAM1, TRAM1L1, FCRLB, TGM4, TRAF3IP3, SLC25A31, STOML3, CHTF8, CD22, ANKRD30B, AREG, HIPK1, TCEAL7, MBNL3, CCM2L, ANKRD12, MIDEAS, UQCRHL, RSRC1, CCDC146, IFITM1,
COLGALT1, CAPN3, CCDC184, TIGD2, LCP2, PI4KB, DDX55, STX16, UGP2, RYBP, ZIM3, OLA1, ELOVL5, NAXD, RPLP0, HADHA, RPS11, ZCCHC10, IFRD2, SLC25A22, SMIM14, H3C11, EML3, NUDT15, MACROH2A2,
RNF150, TSSK6, ZNF81, PLEKHG4, CRTC1, FKBP5, TNKS2, USP16, PSKH1, ETV3, ARID3B

Decreased expression (113):
RAB11FIP4, TRIM47, STK26, TFR2, PIWIL2, FST, UBE2E3, IGF2BP3, FBXO21, ADAMTS18, SYDE1, MSRB1, UBR2, HLA-DMA, EHBP1L1, COG5, BBS5, TFEB, RFK, PPP2R1A, SLC9A1, ATXN1, MTLN, OAF, LIN37,
CHTOP, NAGS, COA5, TRPV2, AK2, GPR39, USP2, LHX8, CCDC196, ZNF540, PPP4R3B, ERBIN, ABCB4, TSPAN12, SHOC1, FRZB, OR52N2, H2AC8, HTR2B, NOP53, TTC29, LGALS3BP, TMEM161A, GPS1, TRIL,
PVR, ST8SIA1, ZNF829, DDX49, NMU, NUP160, MRPL21, CAP1, TMEM186, HSPA8, PRDX4, RNF20, NOSIP, MID1, FAM107B, RGS10, CENPC, PTRH2, NSG2, PIRT, C2orf72, RAG2, APOBEC4, MYOT, CSF1,
GLI1, SPACA9, ESR1, ITFG1, CDC6, PSTPIP1, APOL6, KMO, LMF2, ACOX2, ICMT, GHDC, PSMD6, WFDC8, PCDHGA7, FAM135A, ADGRD1, PLCD4, ERVV-2, SPINT4, NRSN1, PLA2G10, TXLNB, DIXDC1, PGAM4,
WT1, FAM156A, TUBB1, CA9, TRHR, CPB2, TMEM82, ZNF695, OXT, B3GNT3, AOC2, FAIM, RCBTB2
